3hr disulfiram
Rattus norvegicus, Enrichr library TG GATES 2020

Set type: genes differentially expressed in rat or human cells and tissues after a compound
Resource: https://toxico.nibiohn.go.jp/english/

Genes (114):
- Bhlhe40 (basic helix-loop-helix family, member e40)
- Il6r (interleukin 6 receptor)
- Tsc22d3 (TSC22 domain family, member 3)
- Tet3 (tet methylcytosine dioxygenase 3)
- Klf13 (KLF transcription factor 13)
- Idnk (Idnk, gluconokinase)
- Zfc3h1 (zinc finger, C3H1-type containing)
- Ca2 (carbonic anhydrase 2)
- RT1-Db1 (RT1 class II, locus Db1)
- Vgll4 (vestigial-like family member 4)
- Rtp3 (receptor (chemosensory) transporter protein 3)
- Tsc22d1 (TSC22 domain family, member 1)
- Olr59 (olfactory receptor 59)
- RPS4L
- Vbp1 (VHL binding protein 1)
- Clk1 (CDC-like kinase 1)
- Cdc42ep3 (CDC42 effector protein 3)
- Jun (Jun proto-oncogene, AP-1 transcription factor subunit)
- Klf15 (KLF transcription factor 15)
- Rnd3 (Rho family GTPase 3)
- Cxcl13 (C-X-C motif chemokine ligand 13)
- Hes1 (hes family bHLH transcription factor 1)
- Igfbp1 (insulin-like growth factor binding protein 1)
- Ogt (O-linked N-acetylglucosamine (GlcNAc) transferase)
- P2ry2 (purinergic receptor P2Y2)
- Zfp207 (zinc finger protein 207)
- Eif5b (eukaryotic translation initiation factor 5B)
- Setd5 (SET domain containing 5)
- Foxo3 (forkhead box O3)
- Tle1 (TLE family member 1, transcriptional corepressor)
- Zfp354a (zinc finger protein 354A)
- Tnfaip2 (TNF alpha induced protein 2)
- Psmb8 (proteasome 20S subunit beta 8)
- Cdc73 (cell division cycle 73)
- Nedd9 (neural precursor cell expressed, developmentally down-regulated 9)
- Irf2bp2 (interferon regulatory factor 2 binding protein 2)
- C2cd2l (C2CD2-like)
- Gata4 (GATA binding protein 4)
- Slc13a4 (solute carrier family 13 member 4)
- Slc34a2 (solute carrier family 34 member 2)
- Pdgfrb (platelet derived growth factor receptor beta)
- Nfrkb (nuclear factor related to kappa B binding protein)
- Prpf4b (pre-mRNA processing factor 4B)
- Dusp6 (dual specificity phosphatase 6)
- Proser2 (proline and serine rich 2)
- Lysmd4 (LysM domain containing 4)
- Trib3 (tribbles pseudokinase 3)
- Dact1 (dishevelled-binding antagonist of beta-catenin 1)
- LOC501038
- Lpar6 (lysophosphatidic acid receptor 6)
- Ppara (peroxisome proliferator activated receptor alpha)
- Trim47 (tripartite motif-containing 47)
- Rapgef5 (Rap guanine nucleotide exchange factor 5)
- Csnk1g3 (casein kinase 1, gamma 3)
- Prr12 (proline rich 12)
- Slc25a32 (solute carrier family 25 member 32)
- Dhdds (dehydrodolichyl diphosphate synthase subunit)
- Gas5 (growth arrest specific 5)
- Rasgef1b (RasGEF domain family, member 1B)
- Spring1 (SREBF pathway regulator in golgi 1)
- Id2 (inhibitor of DNA binding 2)
- Tsku (tsukushi, small leucine rich proteoglycan)
- Ampd2 (adenosine monophosphate deaminase 2)
- Rgs16 (regulator of G-protein signaling 16)
- Cdc42ep4 (CDC42 effector protein 4)
- Gadd45a (growth arrest and DNA-damage-inducible, alpha)
- Pnn (pinin, desmosome associated protein)
- Mef2c (myocyte enhancer factor 2C)
- Mid1ip1 (MID1 interacting protein 1)
- Mfsd2a (MFSD2 lysolipid transporter A, lysophospholipid)
- Hacl1 (2-hydroxyacyl-CoA lyase 1)
- Micu3 (mitochondrial calcium uptake 3)
- Pabpn1 (poly(A) binding protein, nuclear 1)
- Tbc1d31 (TBC1 domain family, member 31)
- Pex39 (peroxisomal biogenesis factor 39)
- Akap8l (A-kinase anchoring protein 8 like)
- Ddx17 (DEAD-box helicase 17)
- Tuba4a (tubulin, alpha 4A)
- Per2 (period circadian regulator 2)
- Ddhd2 (DDHD domain containing 2)
- C1h19orf12 (similar to human chromosome 19 open reading frame 12)
- Dbp (D-box binding PAR bZIP transcription factor)
- Sh3bp5 (SH3-domain binding protein 5)
- Ccnl2 (cyclin L2)
- Nfe2l2 (NFE2 like bZIP transcription factor 2)
- Lpin1 (lipin 1)
- Col1a1 (collagen type I alpha 1 chain)
- Zfp420 (zinc finger protein 420)
- Nr0b2 (nuclear receptor subfamily 0, group B, member 2)
- Cemip2 (cell migration inducing hyaluronidase 2)
- Lrp6 (LDL receptor related protein 6)
- Mgll (monoglyceride lipase)
- Kcnb2 (potassium voltage-gated channel subfamily B member 2)
- Gpcpd1 (glycerophosphocholine phosphodiesterase 1)
- Ip6k2 (inositol hexakisphosphate kinase 2)
- Cish (cytokine inducible SH2-containing protein)
- LOC100911030
- Xiap (X-linked inhibitor of apoptosis)
- Enc1 (ectodermal-neural cortex 1)
- Rt1-ec2 (RT1 class Ib, locus EC2)
- Cisd2 (CDGSH iron sulfur domain 2)
- Mt2 (metallothionein 2)
- Inhba (inhibin subunit beta A)
- C5h1orf210 (similar to human chromosome 1 open reading frame 210)
- Epm2aip1 (EPM2A interacting protein 1)
- Edc3 (enhancer of mRNA decapping 3)
- Zfp189 (zinc finger protein 189)
- Herpud1 (homocysteine inducible ER protein with ubiquitin like domain 1)
- Gucy1b2 (guanylate cyclase 1 soluble subunit beta 2)
- Kcnk5 (potassium two pore domain channel subfamily K member 5)
- Pip4p2 (phosphatidylinositol-4,5-bisphosphate 4-phosphatase 2)
- Irf1 (interferon regulatory factor 1)
- Usp2 (ubiquitin specific peptidase 2)
- Fbxo46 (F-box protein 46)
